Organism: Homo sapiens
Source: Enrichr library LINCS L1000 Chem Pert
Set type: genes differentially expressed after treatment with a drug or compound
Resource: https://clue.io/

Up-regulated or higher (78):
- ADAMTS8 (ADAM metallopeptidase with thrombospondin type 1 motif 8)
- ADCY2 (adenylate cyclase 2)
- AGRN (agrin)
- AKAP13 (A-kinase anchoring protein 13)
- ALDOB (aldolase, fructose-bisphosphate B)
- AMZ2 (archaelysin family metallopeptidase 2)
- ANK1 (ankyrin 1)
- ANKRD12 (ankyrin repeat domain 12)
- ARHGAP25 (Rho GTPase activating protein 25)
- ASRGL1 (asparaginase and isoaspartyl peptidase 1)
- ATXN3 (ataxin 3)
- BCR (BCR activator of RhoGEF and GTPase)
- BMAL1 (basic helix-loop-helix ARNT like 1)
- BTF3 (basic transcription factor 3)
- CACNA1D (calcium voltage-gated channel subunit alpha1 D)
- CACNA1G (calcium voltage-gated channel subunit alpha1 G)
- CAPZA2 (capping actin protein of muscle Z-line subunit alpha 2)
- CASKIN2 (CASK interacting protein 2)
- CD81 (CD81 molecule)
- CDC16 (cell division cycle 16)
- CENPC (centromere protein C)
- CEP97 (centrosomal protein 97)
- CLN3 (CLN3 lysosomal/endosomal transmembrane protein, battenin)
- CNOT8 (CCR4-NOT transcription complex subunit 8)
- COPS8 (COP9 signalosome subunit 8)
- COQ8A (coenzyme Q8A)
- CRELD2 (CRELD disulfide isomerase 2)
- DBH (dopamine beta-hydroxylase)
- DICER1 (dicer 1, ribonuclease III)
- DISC1 (DISC1 scaffold protein)
- DOCK9 (dedicator of cytokinesis 9)
- DPYSL4 (dihydropyrimidinase like 4)
- DTNA (dystrobrevin alpha)
- EAPP (E2F associated phosphoprotein)
- EIF3M (eukaryotic translation initiation factor 3 subunit M)
- EP300 (EP300 lysine acetyltransferase)
- EPS15 (epidermal growth factor receptor pathway substrate 15)
- ETF1 (eukaryotic translation termination factor 1)
- EXT1 (exostosin glycosyltransferase 1)
- FCER1G (Fc epsilon receptor Ig)
- HAVCR1 (hepatitis A virus cellular receptor 1)
- HLTF (helicase like transcription factor)
- HSP90B1 (heat shock protein 90 beta family member 1)
- HSPH1 (heat shock protein family H (Hsp110) member 1)
- IFI44L (interferon induced protein 44 like)
- IGHM (immunoglobulin heavy constant mu)
- INVS (inversin)
- KANSL1L (KAT8 regulatory NSL complex subunit 1 like)
- KNL1 (kinetochore scaffold 1)
- LIN7A (lin-7 cell polarity scaffold A)
- LOXL1 (lysyl oxidase like 1)
- LPCAT4 (lysophosphatidylcholine acyltransferase 4)
- LRPAP1 (LDL receptor related protein associated protein 1)
- MAP2K7 (mitogen-activated protein kinase kinase 7)
- NOP14-AS1 (NOP14 antisense RNA 1)
- NPHP4 (nephrocystin 4)
- NR0B1 (nuclear receptor subfamily 0 group B member 1)
- NR0B2 (nuclear receptor subfamily 0 group B member 2)
- NREP (neuronal regeneration related protein)
- NTRK2 (neurotrophic receptor tyrosine kinase 2)
- NUFIP1 (nuclear FMR1 interacting protein 1)
- PATJ (PATJ crumbs cell polarity complex component)
- PHGDH (phosphoglycerate dehydrogenase)
- PPAN (peter pan homolog)
- PPCDC (phosphopantothenoylcysteine decarboxylase)
- PPIA (peptidylprolyl isomerase A)
- PTK2B (protein tyrosine kinase 2 beta)
- RAB11B (RAB11B, member RAS oncogene family)
- RITA1 (RBPJ interacting and tubulin associated 1)
- RNF34 (ring finger protein 34)
- SEC63 (SEC63 protein translocation regulator)
- SLC27A3 (solute carrier family 27 member 3)
- SYNGR3 (synaptogyrin 3)
- TM4SF1 (transmembrane 4 L six family member 1)
- TMEM267 (transmembrane protein 267)
- UBR7 (ubiquitin protein ligase E3 component n-recognin 7)
- ULK2 (unc-51 like autophagy activating kinase 2)
- ZNF586 (zinc finger protein 586)

Down-regulated or lower (34):
ABCD3, ALPL, AP3S2, ARHGAP26, ATG12, ATP5F1D, ATXN1, B9D1, BAHD1, BAIAP3, BLVRB, CALM1, CAPN10, CBX8, CCDC40, CD3E, CHRNG, DKK3, DNAJC4, DPM3, EPHX2, FAM13A, GABRR2, GRM5, GTF3C5,
HNRNPH2, IMPG1, JPT2, KIR3DL1, LEPR, RABEPK, RPP38, SMYD3, TCTN1

Gene list: CPC006 SNGM 6H-15-deoxy-?12,14-prostaglandin j2-10.0
